# GRPR knockdown 96h PC3

Organism: Homo sapiens
Source: Enrichr library L1000 Kinase and GPCR Perturbations
Set type: genes differentially expressed after knockdown, knockout, mutation or overexpression of the named gene
Resource: https://clue.io/

Up-regulated or higher (300):
ABHD6, ABL1, ACSBG1, ADAM3A, ADO, ADPRH, ADRA1B, ADRB2, AKAP5, ALAS1, ALCAM, AMELX, AMELY, ANKRD7, ANP32A-IT1, ANXA13, APBB2, APEX1, APOC2, APP, ARAP2, ARHGAP28, ATG5, ATP2B3, ATP2C2,
ATP6AP2, AVPR1A, AVPR2, B3GALT1, B3GALT2, B9D1, BCKDK, BCL2L11, BCORL1, BFSP2, BLNK, BPY2, BRF1, BRSK2, BTF3P11, BTRC, CA2, CABP1, CALY, CCAR2, CD180, CD58, CDA, CDC14A, CDH9,
CDK17, CDKL2, CDKL5, CDKN2A-AS1, CEACAM21, CEACAM6, CELSR1, CH25H, CHD5, CHRNB4, CLEC1A, CMKLR2, COMMD8, CPLANE2, CPNE6, CST2, CST5, CTBP2, CYLC2, CYSLTR1, DAB1, DAGLA, DDX18, DEF8, DGKB,
DIAPH2-AS1, DLEU1, DLGAP2, DNALI1, DOK3, DOT1L, DRD3, ECM1, ENTPD2, ENTPD7, ENTREP2, EPB41L5, EPHA7, EVI5, EXO5, FARP2, FBP1, FBXW12, FCGR1A, FCGR3B, FHL5, FLJ11292, FLJ13224, FLJ21369, FNDC3A,
FRMD4B, FZD7, FZD8, GAD2, GDNF, GFRA3, GNAT3, GON4L, GPC1, GPR50, GPR63, GRM5, GRM7, GSTA3, GSTT4, H1-1, H2AC14, H2BC10, H2BC11, H2BC14, H2BC7, H3C12, HAS1, HCRTR2, HES2,
HLA-DOA, HNRNPC, HOXB5, HOXD13, HRC, HRK, HSBP1, HSF1, HYAL3, ICAM5, IFNGR2, IFT140, IGFBP5, IL3, IMPG1, INSIG1, IRF5, ITIH2, KCNH1, KCNJ4, KCNQ3, KDM6B, KEL, KIR2DL1, KLHL1,
KLHL18, KLHL4, KSR1, LAMA3, LARP7, LGI1, LHCGR, LINC01587, LOC100130354, LOC100294145, LOC57399, LOC79999, LRIT1, LRRC31, LUZP1, MADCAM1, MAL, MAP2K1, MAP2K5, MAPK9, MARF1, MBTD1, MC5R, MIR622, MRPL41,
MTMR1, MYO1D, MYOZ3, NACA2, NAG18, NAT8B, NCDN, NCS1, NEUROD6, NIPAL2, NOP14, NPAP1, NPBWR2, NPY6RP, NR5A1, NSL1, NUBP1, OPRK1, OR2C1, OR2H2, OR2J3, OR2W1, OR7C1, OSBPL10, P2RY4,
PATJ, PBXIP1, PCDH11X, PCDH8, PCDHA6, PCDHB1, PCDHGA1, PDE12, PDE6A, PDGFA, PDHA1, PDIA5, PDP1, PHAF1, PIK3CA, PLAC4, PLCH1, PLCXD1, PLSCR2, PMCHL1, POU4F3, PPM1F, PPP4R4, PRDM10, PRDM12,
PRDM16, PRG3, PSD3, RAB9BP1, RAP1GAP, RAP2A, RBM41, RBMXL2, RGS10, RNF40, RPS2P45, S1PR5, SAYSD1, SCAMP5, SCIN, SCRN3, SEC14L3, SEC14L5, SERBP1, SLC35A1, SLC75A1, SLC7A10, SLC7A8, SMG7-AS1, SMIM2,
SPACA1, SPAM1, SPATA1, SPATA31F2P, SREBF2, SSPN, ST8SIA2, STAB2, STK25, SUGP1, SUMO1, SUZ12P1, SWAP70, TACR1, TAF7L, TEF, TEP1, TESK1, THOC1, THRA, TIGD6, TLL1, TMEM144, TMEM158, TOX4,
TP73, TPT1P8, TRAV8-3, TRIM10, TRIM13, TRIM31, TRIM46, TSPAN2, TTC22, TTC27, UBE2A, UBE2J1, UNC5B, USP10, VAMP1, VHL, WNT1, XPA, ZBTB20, ZC3H7B, ZNF355P, ZNF44, ZNF471, ZNF816, ZXDB

Down-regulated or lower (300):
ACAD10, ADAM22, ADAM30, ADAMTS1, ADCK2, AGFG2, ALOXE3, ANGEL2, AP3S2, AP5S1, ARAF, ARFRP1, ARIH2, ARL4D, ARPIN, ART4, ASH1L, ASXL1, ATF7IP2, ATG4B, ATP12A, AZGP1P1, AZIN1, B4GALT4, BAIAP2L2,
BCL2A1, BMI1, BORCS6, BRD8, BTBD3, C1orf159, C6orf47, CARD14, CCDC9, CD300C, CD40LG, CD8B, CD96, CDC14B, CDC45, CDSN, CENPO, CEP85, CERS4, CFAP74, CHRNA2, CLCN7, CNOT9, COG2, COL11A2,
COMMD4, CPA2, CPSF4, CRCP, CS, CST8, CYB561, CYB561D2, CYLC1, CYP2U1, CYTH3, DBR1, DCTD, DEPDC5, DLL3, DMWD, DNAJB12, DNAJC11, DNTTIP2, DOC2B, DRC11, DYRK1B, ECD, EFCAB14, EIF1,
ELAC1, ELAVL2, EMP3, EPB41L4B, ERGIC3, ETV7, FASLG, FKBP6, FLJ20712, FLRT1, FNBP4, FRMD8, FTL, GADD45G, GBA1LP, GFM1, GFRA2, GPR45, GRIP2, GRM1, GRWD1, HACD3, HCG4B, HMGB3P1, HNRNPA3P1,
HOXC10, HOXD9, HS3ST3B1, HSDL2, HYAL4, IFT88, IGF2R, IGHG1, IL12A, INSL6, ITGB3, ITPK1, KAT6A, KIR3DX1, KLHL29, KLK15, KNL1, KRT85, KYAT1, LAG3, LMBR1L, LMTK2, LOC284244, LRP10, LRP4,
LRRC41, LYRM1, MAGEA10, MAGEB3, MAGEC2, MAGEL2, MAPK1IP1L, MCM3, MCM4, METTL17, MFAP3, MFN1, MIIP, MINDY1, MLL4, MMP17, MMP19, MON2, MSH6, MTHFD1, MUC8, MYD88, MYOG, NAA80, NBR1,
NCAPH2, NECAB3, NELFA, NHEJ1, NOP16, NOS1, NPDC1, NPR2, NPY4R, NRF1, NSUN3, NUP85, OCLM, OCRL, OLIG2, OPA1, OR3A3, OR7A17, OR7E19P, OR7E24, PADI1, PBRM1, PCBP4, PCNA, PCSK5,
PCYT1A, PDCD1, PDLIM4, PIAS1, PICK1, PIGC, PIP4K2B, PLA2G15, PLA2G3, PLCB2, PLCG1, PLEKHH3, PLOD1, POLR1G, POLR2B, PPP2R3C, PRAME, PRM2, PRR16, PRRG3, PSG11, PSMA7, PSORS1C2, PTCD1, PTH1R,
PTPN1, PUF60, PWP1, RAD51D, RAD54B, RALGPS2, RAPGEF1, RARA, RBL1, RBM14, RCAN3, RECQL5, REXO4, RFX2, RHO, RMC1, RNF10, RNF126P1, RNF216, RNF8, RPA3, RPL17, RPLP0, RPRM, RPS27,
RRS1, RSAD1, SARS1, SCARA3, SERTAD3, SH2B1, SIGMAR1, SIRPB1, SLC12A9, SLC25A40, SLC35B1, SLC39A9, SLC41A3, SLC9A3, SLITRK2, SMARCA4, SMG6, SNCB, SNRNP70, SNRPD1, SNX17, SP2, SPAST, SPTAN1, SPX,
SRD5A3, SRSF2, SSNA1, STAG3L4, STUB1, SUV39H1, SYNJ1, TAS2R7, TEDAR, TEDC2, TENM4, TEX15, TFAP4, THOC5, TIMELESS, TIMM8A, TLE1, TMEM151B, TMEM80, TNK2, TNP1, TNR, TNS2, TOP3A, TPRKB,
TRAFD1, TRAPPC14, TRRAP, TSPY1, TTC13, TYRO3, TYW1, UBOX5, UTP20, VEGFD, VPS33A, VSIG10, WWOX, XRCC1, YBX2, ZCWPW1, ZFYVE16, ZIC4, ZIM2, ZNF197, ZNF3, ZNF384, ZNF446, ZNF783, ZSWIM1
